Organism: Homo sapiens
Source: Enrichr library Drug Perturbations from GEO
Set type: genes differentially expressed after treatment with a drug or compound
Resource: http://www.ncbi.nlm.nih.gov/geo/

Up-regulated or higher (394):
ABCA12, ABCB4, ABHD3, ACBD7, ADAMTS3, ADAMTS6, ADHFE1, AEN, AKR1B10, ALDH7A1, ANAPC10, ANK1, ANKRA2, ANKRD20A1, ANKRD20A2P, ANKRD20A3P, ANKRD20A4P, ANKRD20A8P, ANKRD31, ANKRD7, ANO6, ANP32A-IT1, AOX1, APLF, APOBEC3B,
APOL3, AREG, ATF3, ATG4A, ATP6V0A4, BBS7, BCL10, BCL2L15, BCORP1, BIRC3, BLM, BLOC1S2, BMP2, BRMS1L, BTBD10, BTG1, BTG2, C10orf88, C3orf52, CABYR, CACNG2, CASK, CASP10, CCDC110, CCDC148,
CCDC15, CCDC150, CCDC18, CCDC34, CCDC51, CCDC59, CCNB1IP1, CCND2, CD274, CD82, CDH10, CDK1, CDKN1A, CDR1, CEACAM1, CENPE, CENPQ, CEP128, CEP85L, CES5A, CFAP20DC, CFAP300, CFLAR, CHST15, CKAP2L,
CLDN1, CLTC-IT1, CMBL, CNIH3, COBLL1, CPAP, CPEB2, CPEB4, CSF2, CSF2RA, CSMD3, CSN1S1, CTSS, CUZD1, CXCL1, CXCL2, CXCL6, CXCL8, CXCR4, CYP4F2, CYP4X1, CYRIA, DCP1B, DDB2, DDIAS,
DDIT3, DEFB109B, DEPDC7, DGKA, DIAPH3, DNAI3, DRAM1, DSC3, DUSP10, DUSP14, DYSF, E2F7, EDA2R, EME1, EML2, ENKUR, ERCC4, ESF1, ESM1, EVI2B, F2RL2, FABP4, FAM3C, FAM95B1, FAM9A,
FANCM, FAS, FBXO48, FBXW7, FDXR, FEZ1, FGD6, FHL2, FIG4, FLJ16171, FLJ37201, FRRS1, FUCA1, FZD5, GADD45A, GAGE8, GALNT5, GAS6-AS1, GBE1, GCNT2, GDF15, GEM, GJB2, GLS2, GNAI1,
GOT1, GPR87, GSAP, GSDME, HAPLN1, HAS2, HBEGF, HDAC9, HDIP1, HECW2, HHEX, HIVEP2, HMMR, HOXA7, HOXA9, HSPA4L, ICOSLG, IFIT2, IFT74, IKBIP, IL12A, IL1A, IL1B, IL21, IL6,
IL7, INKA2, INO80C, INPP1, INSYN2A, IQGAP3, ITGA2, ITPR2, JPX, KBTBD8, KCNJ2, KCNK1, KIF20B, KIF27, KIF2C, KIF4A, KIF4B, KRTAP13-2, KRTAP20-4, LACC1, LAMB3, LAMC2, LAMP3, LAPTM5, LCA5,
LIMA1, LIN54, LINC00324, LINC01152, LINC02901, LOC100131826, LOC57399, LPXN, LRP1, LSMEM1, LURAP1L, MAMDC2, MARCHF3, MAST4, MATN3, MCMDC2, MCTP1, MDM2, MGARP, MGAT4A, MIR2110, MIR217, MIR30E, MIRLET7F2, MLPH,
MND1, MORC4, MOSPD1, MPP4, MRPL13, MSI2, MTBP, MTFR2, MTHFD2, MTSS1, MYBL1, MYH16, MYO3A, MYO5C, NCF2, NDC80, NEIL3, NEK2, NEMP1, NEXN, NHSL1, NIPAL4, NLRP11, NMI, NPNT,
NRCAM, NSAP11, NSUN6, NTPCR, OPCML, OR10G4, OR4C45, OR52B2, OR52E6, OR52I1, OSBPL3, OTULINL, PAPPA-AS1, PARD6G, PDCD1LG2, PGAP1, PIEZO1, PLA2G7, PLAT, PLAU, PLCL2, PLEKHA1, PMAIP1, PMCHL1, POLH,
POLK, POLQ, POLR3C, PPFIBP1, PPM1D, PPP1R15A, PPP1R3C, PRDM1, PRKCH, PSG3, PSTPIP2, PTGR2, RAB39B, RABGGTA, RAD54B, RASSF6, RBBP8, RBM47, RDH10, REP15, RHBDL2, RIOK3, RMDN2, RNF19B, RNF6,
RPS27L, RPS6KA5, RRAD, RRM2B, RRP15, RSAD2, RUMY1, SAA4, SAMD3, SAT1, SCLT1, SCML2, SERPINB5, SERPINB7, SESN1, SGO1, SH3BGRL2, SHC4, SKA1, SLC16A12, SLC16A6, SLC22A8, SLC25A51P1, SLC27A2, SLC7A2,
SLC9C2, SLFN5, SNHG12, SNORA29, SNORD113-3, SNORD114-2, SNORD20, SNX16, SNX7, SORBS1, SPATA18, SPTSSA, SSX1, STC2, STOM, STPG1, SUGT1P3, SUPT20HL2, TAFA2, TFPI2, TGFA, THSD1, TIGAR, TIMM21, TMEM154,
TMEM169, TMEM171, TMEM229B, TMEM47, TMEM71, TNFAIP3, TNFRSF10A, TNFRSF11B, TNFRSF9, TP53I3, TPTE, TRIM55, TSLIG1, TSPAN1, TTK, UGT2B17, VEPH1, VNN1, VNN3P, VRK1, VTCN1, WFDC9, XPC, YBX3, ZC3H12C,
ZC3H6, ZDBF2, ZGRF1, ZNF165, ZNF204P, ZNF273, ZNF320, ZNF415, ZNF441, ZNF492, ZNF600, ZNF610, ZNF654, ZNF684, ZNF716, ZNF79, ZNF829, ZNF90, ZUP1

Down-regulated or lower (206):
H2BC12L, IFIT1B, H4C13, CBLN2, H4C4, IGHG4, CCN2, H2BC14, VTRNA1-3, GRK1, GPC6, SNORD116-6, POU4F1, LOC375196, H4C6, LINC01366, MXD4, H2AC4, FSCN2, CALB1, H4C14, SERPINC1, C1QTNF9B, AKR7A2P1, FOXQ1,
ICAM4, LAMP5, H2BC3, H3C1, DPPA3P2, PCDHA2, GJB7, H4C2, LINC02145, SYT15, H2BC6, SNORD116-14, H3C11, CD320, RUNDC3B, WDR76, ADAMTS15, H2AC14, SNORD115-41, H4C1, PTH2, CSPG4P5, TGFBI, DOK6, GOLGA2P9,
HP, TAGLN, MED16, UGT1A10, H3C10, TACSTD2, VSIG10L, NPY4R, CLIC5, RNU2-1, ID3, H2AC18, ID1, PRR23B, H4C15, RNU1-3, CER1, CFAP161, LSAMP, SLC6A6, CEBPD, IQCF2, RABAC1, CYP2C8, EFNB2,
LOC157740, H2AC7, SNORD116-2, CRIP2, H2AC6, H2AC12, SLC29A4, OR9A2, LOC400590, PRKN, ALG1L1P, NOTUM, HIGD2B, H2BC7, CADM3, H3C13, ITGB6, H2BC13, WNT2, SNORD116-15, MIR218-2, RNU4ATAC, NTS, CT47A5, HPR,
LOC113230, TMSB15A, KANK2, SLIT3, H2BC9, SCARNA13, TRO, HMGB3P1, GPC4, SPRR2D, H2AC15, MAGI2, IGFBP3, GALNT10, SEMA3E, LOC441178, SNORA7B, WWOX, MIRLET7I, OBP2B, FRAS1, H3C7, RBMY2EP, SNORA73A, SNORD3D,
H19, H2AC16, LHX1, H3C12, GJA8, SNORA10, H3C2, AKR1C3, CAMKMT, PRSS40A, SNORD13, OR7E35P, BTF3P9, LINC01356, SLC22A16, H1-3, CYP24A1, FHIT, H1-1, MALL, LIX1, H4C12, KCNIP1, CBLB, H2AC13,
AICDA, MCM5, MIDN, OR1F2P, SCN3A, ERVMER34-1, MFSD12, H2AC21, ASCL1, AKR1C4, OLFM3, SNORA64, KCNT2, MTLN, NIPSNAP3B, G6PD, IGFBP5, UNG, SNORD104, LRRTM4, H2BC8, CCDC80, MCM6, LOC100131581, H1-4,
H2AC20, MMP2, BTBD2, H1-5, LPCAT2, PFN1P2, CACFD1, H3C3, BRD3OS, MCM4, MT1F, LOC441956, B3GALT1, SNORD13P3, LOC100131373, H2BC20P, PDLIM7, H2BC10, ESPN, LEFTY1, PCDHA8, LOC642947, RPL13AP20, SUMO1P3, CPA4,
ST6GALNAC3, RMRP, ZNF662, WDR6, KCTD16, MT4

Gene set: cisplatin DB00515 human GSE47856 sample 3154
Study: GSE47856
